Organism: Rattus norvegicus
Source: Enrichr library DrugMatrix
Set type: genes differentially expressed in rat or human cells and tissues after a compound
Resource: https://ntp.niehs.nih.gov/drugmatrix/

Up-regulated or higher (296):
Pah Hadh Acss2 Bckdk Ctsh Slc27a2 Eif4g2 Adss2 Hexa Tgm2 Grhpr Uap1l1 Atp5po Retsat Klk1b3 Cycs Cxxc5 Adi1 Tst Canx Abhd14b Ube2z Rragd Tfg Rufy3
RGD1565889 Hspe1 Plpp3 Dio1 Htra1 Manba Rpl6 Slc25a3 Echs1 Furin Gsta2 Gamt Camk2n1 Fzd5 Gucy1b2 Map2k1 Sult1a1 Acaa2 Cpq Acaa1b Xylb Gstp1 Psmd2 Lypla2 Smpd1
Tpp1 Crtap Ak3 Slc19a1 Arl1 Higd2a Proc Ncbp1 Gstm1 Gsta3 Comt Ak4 Eef1g Ier2 Ppp2r1b Btbd2 Psmd6 Nme3 Tmem50b Csad Sec22b Ppp1cc Nit1 Rnf114 Pgam1 Pyroxd2
Pdcd7 Srsf5 Nherf1 Hpn Usp5 Abhd17c Napa Vkorc1 Slc48a1 Pigr Rab11fip3 Fos Gp2 Dpp4 Hspa4 Ybx3 Pebp1 Ftcd Dynll1 Hsd11b2 Arf5 Akr1b1 Wls Ptgds Tmlhe
Ibsp Cops9 Ndfip1 Id3 Serp1 Mtm1 Oxa1l Plau Lamtor1 Sf3b2 Slc37a4 Sypl1 Arf4 Kcna2 Mrpl32 Pdia3 Maf1 Fbxo9 Sult2a2 Dst Cisd1 Grn Ethe1 Glmp Adamts1 Ppp2ca
Ddx27 Psma1 Folr1 Uso1 Ranbp1 PTHR1 Rps11 Ldha Swi5 Trappc6a Cib1 Txnip Vdac2 Gclm Kansl2 Aifm1 Nrep Pccb Wfdc2 Sostdc1 Amfr Bsg Gstt3 Pkig Odc1
Gpx3 Rab11a Hnmt Ccni Mrfap1 Tpt1 Gclc Suclg1 Fbp1 Tmem134 Arid2 Oplah Tmbim6 Lrp2 Copb2 Ctdsp1 Adhfe1 Sec11a Glul Atp1b1 Spp2 Fth1 Slc3a2 Ctsc Selenop
Fahd1 Igfbp3 Nr1h4 Gabarap Plekhb2 Podxl Vamp2 Rack1 Dusp7 Snx3 Cyp2e1 Nedd4 Cyp4f6 Fmo1 Calb1 Cox5a Enpep Prkd3 Irak2 Epcam Slc22a19 Tns1 Sdhb Ces1c Akr1a1
Ak2 Cdh1 Slc7a12 Gnptg Trim35 Kiaa1191 Cpt1a Src Igsf11 Slc22a5 Ptpro Slc22a1 Slc7a7 Ndufb5 Sptbn1 Atp6v1a Lamp1 Hacl1 Cltrn Picalm Rnpep Slc25a10 Nat8f3 Npm1 Prss8
Slc25a4 Slc7a9 Tcp1 Mbd3 Gipc2 Rpl10 Samm50 Rpl39 Hbs1l Ldhd Slc6a18 Nlrp6 Slc25a30 Glyatl2 Snw1 Cyp4a8 Rps6kl1 Cisd3 Adh1c Prdx1 Atp5mc3 Hspa8 G0s2 Aph1a Ip6k1
Prr14l Ehd1 Cotl1 Calm3 Atp6ap2 Cryab Gatm Pllp C13h1orf115 Nudt16l1 Jun Degs1 Pbld1 Sumo3 Rbpms2 Idh3g Atp6v1c2 Ubqln1 Sod1 Bri3 Hao2 Acad8 Hprt1 Ezr Taldo1
Junb Rheb Lrpap1 Esd P4hb Slc6a8 Thada Slco1a8 RGD1564906 Atp6v1c1 Dpp7 Bkgd Cd63 Ctbp1 Atp5mc2 Btf3 Prps1 Pklr Sult1c2a

Down-regulated or lower (304):
Col4a1 Echdc2 Rbp1 Alas2 Tagln2 Rps5 Dot1l Haao Etfb Popdc2 Diaph1 Glod5 Tubb4b Sod2 Cyb5b Psme1 Inmt Trak1 Phb2 Emc10 Ndrg1 Kmo Ncoa1 Txn1 Tpm4
Rbm39 Spsb1 Alcam Bola3 Ldhal1 Anp32a Rps19 Rps10 Pnrc1 Nptxr Cic Banf1 Mtarc2 Nme2 Lactb2 Vegfa Fhl1 Cnot8 LOC103690178 Cstb Col6a3 Ndufa5 Igfbp5 Rarres2 Cdk1
Cxcl10 Plpbp Park7 Cxcl12 Aif1 Fgf9 Prph Cops4 Kifc1 Uqcrh Ywhah Gpm6a Lyz2 Luc7l2 Mpc1 Ermp1 Mmp2 Cfl1 RT1-Da Rab29 Itpa Atp5f1a Pmvk Ndufs2 Atf3
Fahd2a Adora3 Cmbl Bckdhb Krt7 Pfdn5 Cox7b Dnajc15 RT1-DMb Hnrnpm Hmgn1 Gadd45a Mrps35 Papss2 Tmed9 Per1 Klf6 Gldc Plec Mrpl9 Rab5a Acat1 Acadl Depp1 Khk
Atp6v0e2 Ccn2 Scnm1 Med1 Nid2 Copz1 Galnt11 Macroh2a1 Vmp1 Bag3 Uqcc2 Sorbs1 B3GNT1 Agxt2 C1qb Dusp11 Rab5if Mxd4 Calml4 Rpl32 Tln1 Selenof Scn4a Stt3b Acy1
Akap12 Mrpl16 Selenoh Tuba1b Ndufs6 Slc4a4 Atp2b1 Jmjd1c Clybl Ifngr1 Nnt Myh9 Hrg Rpl29 Coa5 Uqcrc2 Yipf1 Defb1 Plaat3 Pcolce Bnip3l Fxyd2 Tes Eln Rnaset2
Nedd4l Crb3 Anpep Cebpd Fads1 Rps3a Rps7-ps20 Wdfy1 Tmem252 Rbbp7 Tyrobp Cd74 Psmb4 Anxa5 Sparc Apcs Tsen34 Mrps5 Ntmt1 Mrps23 Kank1 Thnsl2 Trappc5 Ldhb Hdip1
Gda Pgcka1 Gng13 Acsl4 Ccdc80 Ewsr1 Klf4 Umod Pabir1 Eif5b-ps1 Mgp Ybx1 Trpm7 Idi1 Son C5h1orf210 Use1 Cox19 Ddit4l Ola1 LOC682217 Etnk1 Gc Atp5mc1 Cela1
Eif4e Coq7 Egf Srxn1 C18h18orf32 G6pc1 Hmox1 Abcc4 Msrb1 Msmo1 Crym Vim Rpsa Palm2akap2 Sub1 Tnfrsf12a Pttg1ip H1f0 Baat Stmn1 Tceal9 Tsc22d1 Kdm5b Ran Rbm8a
Rpl35a Bmal1 Hsd17b10 Etf1 S100a16 Psph Echdc1 Ppp4r3a Ghdc F5 Spp1 Mdh2 Slc22a12 Tnc Gnpnat1 Mgat3 Tpcn1 Cpeb4 Dcxr Uba2 Pfdn1 Klf9 Bex3 Fbln5 Marcks
Tsc22d3 Eps8 Ppp1r1a Lypla1 Rps17 Dnpep Irak1 Hmgn3 RGD1565157 Inhbe Calm2 Cdc50a Mcrip2 Capn15 Espn RGD1561181 Sat2 Tfrc Ifrd1 Prodh2 Anxa1 Atp5mf Ndufb8 Prc1 Cnn3
Snx5 Tacr1 Fbxw5 Tgoln2 Mgat4b Tff3 C1qc Nfib Rab17 Pck1 Tsc22d4 Pts Fyttd1 Cdip1 Bola1 Dcn Irf2bpl Vps51 Apoe Hspa5 Ddc Nudt7 Tnfsf12 Chchd3 Sars1
Hmgb2 Crat Rps8 Emc3

Set: Prednisolone-184 mg/kg in Water-Rat-Kidney-3d
